ZNF585A
Homo sapiens, CM4AI KOLF21J CRISPRi Gene Perturbation Atlas, Harmonizome

Up-regulated genes (224):
ABCB1, ACTL7B, ADH1C, AGBL4, AGT, AMZ2, ANAPC5, ANO4, AP2S1, APOBEC3H, ARL13A, ATOH8, ATP6V0D2, BCL2L10, BDKRB2, BPIFC, BSX, C11orf87, C1QL3, C1QTNF12, C6orf118, C9, C9orf85, CA7, CACNA1S,
CALR3, CAPN9, CAPS, CARD18, CATSPER3, CBLC, CBLIF, CCDC116, CCDC88A, CCDC9B, CD163, CD28, CD52, CD53, CDH9, CFAP65, CH25H, CHIA, CHIT1, CHRFAM7A, CIBAR2, CIMAP2, CKM, CLEC12A, CLOCK,
CNTNAP4, CPA3, CRTAC1, CST11, CTRB1, CXCR6, CYP24A1, CYP26C1, CYP4A22, CYP4B1, DDX4, DEFB134, DMC1, DRC7, DSG3, DUSP9, ELL3, ENPP4, ENTPD8, EP400, F13A1, F2RL2, FBXO39, FERMT2, FMO2,
FOXJ2, GGT5, GH2, GPR17, GPR33, GSTM5, H2BW1, H4C12, HAPLN2, HES2, HLA-DOB, HNRNPC, HORMAD2, HRH1, HTR3B, IKZF3, IL17B, IL2RA, INTS12, ITGA10, KCNA7, KDM5A, KIF12, KIRREL3, KLRK1,
LAIR1, LAMP3, LCT, LIMS3, LIPJ, LMX1A, LOC124906892, MAD2L2, MADD, MAGEB3, MAGEB6, MAP3K7CL, MB, MCHR1, MDFIC2, METTL16, MRC1, MRLN, MS4A18, MUC13, MYBPC3, MYH3, NACA2, NAPSA, NEURL4,
NFILZ, NMUR2, NPIPA3, NT5DC4, NUDT18, NUS1, NUTM2B, OR13A1, OR1B1, OR2A7, OR2AJ1, OR52E5, OSTN, OTP, OTUB1, OXER1, PALMD, PARP8, PCDH1, PCDHA5, PCDHGA3, PCDHGA9, PIF1, PITX2, PLEKHG1,
PLGLB1, PLPP4, PNPT1, POTEI, PRAM1, PTGER4, RAB44, RAG1, RASAL3, RASL10A, RBM42, RFX6, RGPD3, RGS9BP, RPL12, RTL9, RUBCNL, SAMD9, SEPTIN5, SFTPA2, SGCA, SHANK1, SHOX, SIX1, SIX3,
SLC13A4, SLC22A11, SLC22A7, SLC6A12, SLC6A18, SMIM28, SNAPC5, SNUPN, SPATA9, SPDYE11, SPMIP10, SPOCK2, ST6GALNAC2, SULT2A1, SYNPO2L, SYT12, SYTL4, SYTL5, TAF9B, TBX1, TBX15, TCTN1, TEX13D, TEX52, TFAP2A,
THPO, TJP3, TLR8, TM4SF20, TMED2, TMEM151B, TMEM176A, TMEM276-ZFTRAF1, TMPRSS12, TPBGL, TRHR, TRIM55, TRPM8, TYR, UGGT1, UNC45B, UPK3BL2, UTS2, WDR38, WNT10B, ZC3H11D, ZFP28, ZNF534, ZNF845
